CRCGN012_HEPG2_24H:N15
Homo sapiens, Harmonizome dataset Carcinogenome Chemical Perturbation Carcinogenicity Signatures

aroclor 1016 9.7 um perturbation at 24 h in HEPG2 (Carcinogenome)

Set type: small molecule perturbation
Association: gene-small molecule perturbation associations by differential expression of gene following small molecule perturbation
Measurement: gene expression by L1000 assay

Increased expression (26):
JADE2, ABCC5, NUDT9, ADRB2, INPP4B, CXCL2, UBQLN2, PPP1R13B, CIAO3, MKNK1, SNAP25, IKZF1, AGL, EVL, CYCS, NOSIP, TXNL4B, RRS1, SRC, ZNF589, EPHA3, SLC75A1, DDX42, CCP110, MCM3,
UBXN2B

Decreased expression (24):
CCNB2, SLC5A6, DNAJA3, LDHD, EGF, MAP7, SLC7A5, WASHC4, FGFR4, HMGCS1, EIF5, VDAC1, ATG2A, ALDH7A1, ERBB2, SESN1, SPAG4, FOS, ZFTA, TSPAN3, PILRB, PREB, REEP5, PLXNB2
